# TKFC

Organism: Homo sapiens
Source: Harmonizome dataset LINCS L1000 CMAP CRISPR Knockout Consensus Signatures
Set type: gene perturbation
Association: gene-gene associations by differential expression of gene A following perturbation of gene B
Measurement: gene expression by L1000 assay

triokinase/FMN cyclase. This gene is a member of the family of dihydroxyacetone kinases, which have a protein structure distinct from other kinases. The product of this gene phosphorylates dihydroxyacetone, and also catalyzes the formation of riboflavin 4',5'-phosphate (aka cyclin FMN) from FAD. Several alternatively spliced transcript variants have been identified, but the full-length nature of only one has been determined. [provided by RefSeq, Jul 2008] (NCBI Entrez Gene Database, 26007)

Increased expression (250):
LTF, CHI3L1, USP7, GGH, DNAJA3, IGFBP5, RPA3, RPS4Y1, DCXR, GPM6B, KIF20A, ADI1, CA2, CSRP3, NUSAP1, IKZF1, GAP43, POLE2, ELANE, PCP4, PUF60, BEX1, ARG1, DCK, TIMM22,
DLGAP5, NRN1, NPY, CCNA2, HSD11B1, CHEK2, CHI3L2, HMMR, LGR5, PSRC1, DHFR, NUCKS1, SCRG1, GSTA4, TMT1A, NRGN, ENO2, UAP1, SELENOP, ANO10, PLP1, NMT2, LMNB1, CXCL12, BIRC5,
AKAP7, FABP7, IFRD2, CENPX, OIP5, RGS4, TNC, RFC5, VSNL1, PKIA, PTTG1, CEACAM8, GLUL, ITM2A, HMGB2, PRIM1, PENK, PRDX2, GINS1, TECR, KDM5D, H2AX, EIF1AY, LEPR, S100B,
RAD23B, EPAS1, CST7, PI3, ARL6IP1, INSIG1, PITX3, CDC20, TFF3, RNASE2, NEK2, ATP8A1, ITGB3BP, BCL11A, RCN2, GET1, CDKN3, CDO1, KIF15, CCNF, MAD2L1, CCNB1, ID4, PRKCB, STEAP1,
ASH2L, ALG6, TSPAN7, SLC37A4, STMN1, DIRAS3, DDHD2, DBF4, GRIA2, PPP3CB, LOX, ALG8, CDC42, NEFM, H1-0, PMP2, MYBL1, CHST2, RHOA, MCM6, B3GNT1, PRF1, SPRY2, SLC26A2, PRC1,
HMGB1, RNASEH2A, CTSG, UBE2C, VRK1, RFC4, TMSB15A, TRMT5, SERPINE2, COQ8A, OLFM1, TOP2A, SMC2, PRTN3, COMMD10, CLU, TPX2, RANBP1, DEFA4, RPRD1A, CD2, TYRP1, C8orf33, PSIP1, PCYOX1L,
HPF1, HP, HBD, GSAP, NFATC3, SRSF1, CDCA4, TMPO, DSCC1, CNTNAP2, SDHAF3, RCAN1, NEIL3, PRKD3, TMEM168, PBK, NCAPG2, STMN2, RLIG1, GFAP, THAP12, DEPDC1, MAT2B, ASPM, NME4,
TMEM106B, MS4A3, DLEU1, HMBS, ANXA6, CD69, PSMD10, MT3, PLPBP, RACGAP1, UNG, LSM4, VDAC3, PAN2, ECI2, MAP2K6, DYNC1I1, SSBP2, APMAP, AURKA, LANCL1, NR1D2, DUT, HBB, NDRG2,
SLC16A1, DHCR7, GBE1, SH3BGR, C1orf174, TIPRL, CHPT1, ABCA8, IQGAP2, TARDBP, GATM, KIF1B, CRLF1, PIK3R1, TSPAN6, FAM171A1, CYP2E1, PSAT1, TMEM50B, HMGN5, MRPS7, ALOX5, AMD1, FBXO5, GCA,
PTPRZ1, ACAT2, CST3, THYN1, ERLIN2, ARB2A, BPI, C1R, ANP32E, HADHA, ARHGEF9, AK5, TMEM38B, HAUS4, ACYP1, BCL11B, NUP107, HAS2, CAMP, SEPHS1, CCNB2, MRPL20, SORD, SLC7A1, CENPF

Decreased expression (249):
HSPA1A, TNFSF10, MGLL, IER5, MVP, AMIGO2, MX1, TGFA, SIK1, IFI27, BIK, TFPI2, HSPA6, VAMP8, PEG10, CDKN1A, PLK2, DUSP5, COL15A1, PLXNB2, RBM47, FOSB, ISG15, OSBPL10, IGF2BP3,
INAVA, ADGRF5, XIC, DNAJC12, RASSF2, GADD45A, RAB11FIP1, PELI1, TNFRSF10B, RRAD, FN1, FILIP1L, ZBED2, UCP2, CARD10, HSPB8, TBC1D8, GCNT3, MXRA5, NVL, TUFT1, CCN2, GPRC5A, IL1B, PLAAT3,
ITGA3, RBPMS, PLEKHM1, TM4SF1, KRT7, FGD6, SPATS2L, BTG2, SGK1, CST1, CASP10, MYOF, MX2, ECM1, ATF3, NEU1, ELF4, KLK10, AMOTL2, ZYX, OLFML2A, PBX3, INPP4B, IFIT3, RAB9A,
CHST15, GPNMB, PLAU, NPAS2, RELB, NT5E, DUSP10, IFIT1, TFAP2C, CXCL1, NFKBIE, QPRT, CYP4B1, THBS1, VWF, UPK1B, SLC2A6, CD93, PPP1R15A, STAP2, WWC1, RGS5, FHL2, LAMB1, IGF2R,
GAPDH, KRT18, COL9A2, PODXL, ARHGAP29, SLC7A7, BAG3, SPINK1, MAP7D1, ANXA4, PARP12, COL4A1, KRT8, DRAM1, GRN, SFXN3, TCIM, EPHA2, SMAD3, VNN1, CAMK2N1, RFTN1, SAMD4A, GRB7, DAPK1,
HSPH1, TNS3, STX3, LAMC2, IL1RN, EFNA1, KIAA0040, DKK1, OAS1, LAMB3, PLXND1, INHBB, DST, SHTN1, IFI6, PXDC1, FABP4, DOCK9, RUNX3, KYNU, MUC16, ARHGEF3, RTCA, MAST4, TNIP1,
TNFRSF21, PYCARD, H2BC5, PPP1R3C, PAEP, IGSF3, PLXNC1, MICAL1, BCL3, LYPD1, MYO6, IGF1R, GOLGB1, IRF7, PABPC4, UPP1, MTUS1, SWAP70, TNFAIP3, MIR22HG, LAMP3, PLXNA1, ACP5, P4HA2, GSDME,
CLEC2B, EGR1, PHLDA2, ARHGEF7, PRSS23, JAK1, SAMD9, HDAC9, SASH1, FRMD4B, PTHLH, ADGRG6, CYP24A1, GALNT14, MYO1E, MEIS1, JUP, RABEP2, ELK3, ITIH5, RNF19B, MLPH, APOD, AHR, DNAJB1,
TCIRG1, PPFIBP2, DNAJB2, PMEPA1, SERPINA5, OAS3, RASGRP3, AFF1, RIN2, TOR4A, AIM2, VPS37B, SFRP4, COL1A1, NECTIN2, EZR, ITGAV, NOTCH2NLA, ZMAT3, BAZ2B, TICAM1, GSN, MYO1D, GPR137B, TSPAN15,
EDNRA, NXN, TACSTD2, PDZK1IP1, CRK, AGRN, CTSD, ZC3H12A, BIRC3, MYO1B, HSPB1, NLRP2, CCNG2, KLHL24, TGM2, TACC2, TYMP, LGALS9, LAMA5, IL18, SEMA3C, GREM1, KRT23, SLC34A2

Link: https://ncbi.nlm.nih.gov/gene/26007
